Bezafibrate-100 mg/kg in Corn Oil-Rat-Liver-0.25d
Rattus norvegicus, Enrichr library DrugMatrix

Set type: genes differentially expressed in rat or human cells and tissues after a compound
Resource: https://ntp.niehs.nih.gov/drugmatrix/

Up-regulated or higher (270):
Gstt3, C1h11orf58, Cox7b, Rpl23, Dstn, Dynll2, Akr1c14, Rida, Klf15, LOC100910973, Glcci1, Hsd17b2, Acadl, Kynu, Pah, Ung, Srd5a1, Aldh6a1, Tbce, Babam2, Acox1, Mlycd, Bkgd, Psma5, Mrps7,
Mpnd, Rps19, Decr1, Gadd45a, Echs1, Pbld1, Trappc13, Sub1, Usp18, Abcc2, Peli1, Ehhadh, Hp, Reep6, Ankrd13c, Rnf10, Tm4sf4, Rnase4, Tacr1, Hsd17b6, Rcbtb2, Timm10, Mrps33, Vdac3, Gbe1,
Acadm, Marchf6, Nptxr, Isca2, Grpel1, Slc16a1, Olig1, Bckdhb, Pfdn2, Fth1, Pnpla2, Mterf4, Pdk4, Cept1, Gspt1, Tp53i13, C5h1orf50, Slc25a30, Gys2, Chmp5, Chkb, Ccl22, Enc1, Fbxo21, Clpx,
Ltap1, Secisbp2l, Snrpel1, Crat, Pdcd6ip, Map2k5, Sorbs1, Atp5mf, Pfkfb1, Ndufa5, Hmgn1, Adh1c, Hacd2, Rps6, Ldha, Immt, Icam1, Acly, Sqor, Washc3, Itih3, Tram1, Adipor2, Acaa2, H1f0,
Bbs2, Dram2, Gpat4, Slc4a4, Clec4f, Hadh, Akap4, Inmt, Tbca, Aig1, Eci3, Eef1b2, Plekhb1, Tsen34, Msmo1, Pkp4, Psma4, Nit2, Rnaset2, C5l1, Zfp36l2, Cdk11bl1, Acat1, Hmgcs1, Klf9,
Xirp1, Sar1b, Rbis, Psmd6, Rreb1, Fabp1, Vwf, Txn1, G0s2, Ndufb7, Vdac2, Psma6, Slc39a8, Tmed9, Tmem256, Nsdhl, Elovl6, Ccl6, Gls2, Rbp1, Havcr1, Atp5f1a, Acaa1b, Hsd3b7, HSD3B,
St3gal6, Retsat, Dexi, Lsm5, Fabp7, Wbp2, Crot, Dhdds, Gstm1, Gsta3, Psmb7, Pex19, Lactb2, Apol9a, Capn6, Nedd4l, Il4r, Ppcs, Ces1e, Ephx2, Gpcpd1, Ndufa3, Acbd6, Rpp14, Gc, Bcap31,
Tprg1l, Rab11a, Thada, Hspe1, Hectd1, SULT1C1, Tmed7, Pgrmc2, Acsl3, Vnn1, Rarres2, Etfb, Ndufv2, Cib1, Fcna, Mgst1, Hsbp1, Mtarc1, Myh9, Pip5k1c, Ammecr1l, Tgoln2, Fasn, UGT1A6, Txnip,
Bud31, Tcp1, Aldh3a2, Pxmp4, Nudt7, Alas1, RGD1564906, Fads1, Tmem14c, Tmub1, Upb1, Hacl1, Ppfibp1, Cisd1, Plk2, Ftcd, Lrpap1, Uqcrh, Nedd4, Cdh17, Cmbl, Cxhxorf38, Hao2, Calm2, C17h6orf62-ps1,
Btbd1, Ppp1cb, Adtrp, Enpp2, Cyp2c22, Tmem132c, Acsl1, Mrpl11, Acsl4, Ldhal1, Ran, Pacc1, Optn, Apcs, Creg1, Me1, Bzw1, Pex11a, Pigr, Lamtor2, Abhd6, Ssx2ip, Cpt2, Stard10, Timm8a1,
Atp5mc3, Adra2b, Cd74, Abcd3, Insig2, Cyp2a2, Cycs, Rbm25l1, Gsta2, Galnt11, Pfdn5, Idi1, Csde1, Hdip1, Slc25a20, Tfam, Sult1e1, Pxmp2, RGD1565157

Down-regulated or lower (330):
A2m, Abcb11, Abcc6, Abhd14b, Abhd2, Acox2, Acp3, Acta2, Adhfe1, Adora3, Agt, Agxt2, Ahcy, Ak2, Ak3, Akr1a1, Akr1d1, Akr7a3, Alad, Alb, Alcam, Amacr, Amfr, Ang, Anp32a,
Aox1, Ap2m1, Apoa1, Apoa2, Apoa5, Apoc1, Apoe, Apoo, Arf4, Arf5, Arhgef19, Arl8b, Asgr1, Asgr2, Asic3, Tat, Atp5f1d, Atp5mc1, Atp5mc2, Atp6v0b, Avpr1a, Azgp1, Baat, Banf1, Bsg,
C1qb, C1qbp, C3, C4bpa, C4bpb, Ca3, Canx, Capn15, Carhsp1, Cd302, Cdh1, Cfi, Chst10, Cideb, Cldn3, Cltc, Clu, Cmpk1, Comt, Copb2, Cops9, Cp, Cpb2, Cpn1, Csad,
Ctdsp1, Ctsc, Ctsl, Cxcl12, Cyb5a, Cyp17a1, Cyp1a2, Cyp2c6, Cyp2f4, Cyp3a18, Cyp3a23-3a1, Cyp4f6, Cyp7a1, Ddc, Degs1, Depp1, Dgat2, Dhrs1, Dio1, Dlc1, Dnajc3, Dnase1l3, Uox, Dpp4, Dpyd,
Dus1l, Dusp2, Ebpl, Eif4ebp1, Eif5, Emc3, Enpp3, Ephx1, Erp29, F10, F5, Fah, Fahd1, Fahd2a, Fbp1, Fetub, Fgb, Fkbp11, Fkbp1a, Fmo1, Fmo3, Fzd5, Gabarap, Gamt, Gars1,
Gck, Gclc, Gclm, Gda, Gdf15, Gjb1, Glod5, Glyatl2, Gmppa, Gnmt, Grhpr, Gucy1b2, Gusb, Haao, Hhex, Hmga2, Hpn, Hprt1, Hrg, Hspa5, Hspa8, Htra1, Ibsp, Id3, Ier2,
Inhbe, Itih4, Ivns1abp, Kat2b, Kcna2, Kdelr2, Khk, Klkb1, Kmt2b, Lage3, Lamtor1, Lcat, Lgals8, Lman1, LOC679725, Lrp1, Mag, Manf, Map4k3, Mat1a, Mbl1, Mdh2, Med23, Mgat1, Mgat3,
Mgat4b, Mif, Mpst, Mrpl16, Mrpl42, Mrps12, Mrps14, Mrps35, Mrps5, Msrb1, Mtarc2, Ncln, Ndufb8, Ndufs2, Nherf1, Nipsnap1, Nipsnap3a, Nit1, Nlgn2, Nme2, Nr1h3, Nr1h4, Nr3c1, Nrep, Nt5e,
Nudt4, Nupr1, Oaf, Orm1, Os9, Osgin1, P4hb, Pabir1, Pck1, Pdia3, Pdia5, Pecr, Pgam1, Pgap6, Pgk1, Pkdcc, Pklr, Pld2, Plg, Pmvk, Pnrc1, Polg2, Pon1, Popdc2, Ppa1,
Ppp1cc, Ppp1r3c, Ppp2cb, Ppp3r1, Ppp4r3a, Prdx1, Prdx4, Prelid1, Proc, Prodh2, Prph, Psmb3, Psmd13, Psme1, Ptgr1, Pttg1ip, Puf60, Rab29, Rab5if, Rack1, Rcl1, RGD1561181, Rnf128, Rpl10, Rpl10a,
Rpl12, Rpl29, Rpl39, Rps10, Rps11, Rps15, Rps3a, Rpsa, Rrp7a, Sars1, Scoc, Scp2, Sdc2, Sdhb, Selenop, Serp1, Serpina10, Serpina3c, Serpina3m, Serpina3n, Serpind1, Serping1, Sert1, Sigmar1, Slc10a1,
Slc19a2, Slc22a18, Slc22a7, Slc25a25, Slc25a3, Slc37a4, Slc38a2, Slpi, Smad5, Smco4, Sod1, Spag9, Sparc, Spcs3, Spp2, Srsf5, Ssr2, Stac3, Stat3, Stbd1, Stmp1, Stt3b, Stx5, Sult1a1, Sult2a1,
Taldo1, Tmed10, Tmem176a, Tmem205, Tmem50a, Tmem97, Tob2, Tpt1, Tsc22d1, Tsku, Tspan31, Tst, Tubb4b, Ubl3, Ugdh, Ugt2b15, Unc5a, Urah, Uso1, Vkorc1, Vps51, Vrk3, Vtn, Wbp1l, Wfdc2,
Yipf1, Ywhag, Zfp354a, Zfp36l1, Zfx
